Organism: Rattus norvegicus
Source: Enrichr library DrugMatrix
Set type: genes differentially expressed in rat or human cells and tissues after a compound
Resource: https://ntp.niehs.nih.gov/drugmatrix/

Up-regulated or higher (289):
Itm2c, Hspa4, Msrb1, Sf3b2, Jade1, Rab6a, Sorbs2, Stat3, Manf, Psenen, Igfbp3, Hspa5, Cd63, Selenof, Ccdc47, Hmgn1, Igfbp5, Ppfibp1, Tmem43, Emc10, Ptp4a3, Rpl6, Ddi2, Gstp1, Rps11,
P4hb, Bckdk, Itgb1, Cd53, Aoc3, Gda, Gpnmb, Pccb, S100a16, Rab11b, Herpud1, Atp5mc2, Spon1, Smad5, Pde4dip, Rps6, LOC690109, Gadd45a, LOC120101643, Txndc15, Efnb3, Txn1, Pgrmc2, Eif5b-ps1, Gfpt2,
Tmed2, Emc3, Ankmy2, Rps3a, Cpd, Furin, Pdia3, Ctss, Hnrnpm, Glul, Rnasek, Arl8b, Clk4, Plcg1, Psma6, Rpl23, Ube2b, Rock2, Guk1, Tmem176a, Eif5, Poglut3, Hmga2, Ifngr1, Ldha,
Ppm1b, Dcn, Col6a1, Rpl10, Dkk3, Xpo7, Dpp7, Fbxo9, Canx, Lamtor2, Pkig, Sec11c, C1qb, Srsf5, Tpt1, Rnf10, Rasa3, Serping1, Ldhal1, Scp2, Zeb1, Ptgis, Slc25a4, Btf3, Nr1d2,
Mfn2, Mfap5, Mypn, Rnf114, Lrrfip2, Mgp, C1qc, Laptm4b, Cdv3l1, Tram1, Gpx3, Thbs4, Ccni, Fundc1, Vim, Ckm, Npc2, Ubl3, Calm3, Cavin3, Slc16a1, Kat2b, Rere, Rab11a, Sparc,
Pts, Sulf2, Cd36, Tyrobp, Tsc22d1, Vdac3, Zbtb7a, Irf7, Snw1, LOC100125365, Scn7a, Zfp36l1, Puf60, Perp, Rps8, Ece1, Mrfap1, Mybpc3, Ctbp1, Pitpnb, Hspb7, Sesn1, Lyve1, Uso1, Psmc5,
Sumo3, Clec4a3, Ucp2, Sdcbp, Sec11a, Rpl12, Cisd1, Med25, Sorbs1, Lcp1, Casq2, Zfp36l2, Nit1, Amfr, Nedd4, Use1, Pttg1ip, Ccdc80, Slc25a30, Bok, Psmb3, Rpsa, S100a4, Rhot1, Npm1,
Lypla2, Ltbp4, Csrp3, Serp1, Ibsp, Fcna, Nek7, Swi5, Map2k1, Arf5, Klc1, Wls, Anxa5, Selenow, Nedd8, Rps15, Cdk19, Fbxo11, Rab11fip5, Ptpn11, Sypl1, Ndfip1, Spcs3, Grn, Irf2bpl,
Ube2g2, Gnb1, Ppp1cc, Hmox1, Plac8, Nnt, Dynll1, Snrpb, Nomo1, Arl1, Nudt4, Abi3bp, Ssr2, Cstb, Mfge8, Tnfrsf12a, Cxcl11, Kank1, Dusp7, Atp1b3, Tspan3, Ap2m1, Tcp1, Lgals3, Cope,
Postn, Fth1, Ppp1cb, Shisa5, Pdp1, C1qa, Sod1, Eif4ebp1, Sln, Selenop, Ppp2ca, C17h6orf62-ps1, Pklr, Lrp1, Kiaa1191, Rps20, Ivns1abp, Scn1b, Ivd, Rpl39, Hprt1, Hnrnpk, Ybx3, Apoe, Anp32e,
Sh3bgr, Tmed10, Hbs1l, Bhlhe41, Mylk3, Calm2, Fhl1, Gpc1, Ramp2, Wsb2, Rpl10a, Akr1a1, Bri3, Acss2, Rack1, Tubb4b, Copb2, Clic5, LOC685548, Gabarap, Psmc1, Fcgr3a, Pcolce, Atp6v0b, Rheb,
Rapgef5, Cxxc5, Ctdsp1, Gyg1, Cx3cl1, Bzw2, Entrep1, Mllt6, Nrbp2, Clu, Wbp2, Dab2ip, Pabir1, Ppm1a

Down-regulated or lower (311):
Ola1, Mlip, Tmem65, Kmt2b, Khdc4, Dhrs11, Timm17a, Phb2, Btg2, Prdx2, Mrpl17, Phldb1, Atp5mc1, Mcrip2, Ndufv2, Shmt2, Ndufs2, Rps19, Mrps12, Tefm, Ndufa5, Rnf7, Ccdc141, Lmod2, Mrpl42,
Sdhb, Slc4a3, Slc25a20, Ndrg4, Mpc1, Acta1, Lamp1, Acy1, Ca14, Mrps23, Ostf1, Cox7b, Col4a5, Oxa1l, Cycs, Ndufb10, Adprhl1, C13h1orf115, Rtl8a, Macrod1, Mrpl4, Mlycd, Psme1, Adora3, Arid2,
Mrps35, Dram2, Rpl35a, Lgals1, Cdkn1a, Pfkm, Cox10, Pdlim1, Park7, Med1, Coq3, Myadm, Mrps30, Pkp2, Mtfp1, Psma2, Ndufs7, Ppif, Dnlz, Acat1, Cpt1b, Itga7, Mavs, HIAT1, Pcca,
Acaa2, Cox5a, Fbxw5, Psmb7, Il16, Tnfsf12, Hadhb, Hrg, Etfb, Apoo, Htra3, Miga2, Slc38a2, Pcsk6, Plaat3, Cyb5b, Il2rg, Coq10a, Ndufb11, Cep85, Chchd3, Mrps28, Ndufb7, C7h8orf82, Pdss2,
Kgd4, Ndufb8, Xirp1, Banf1, Slc4a1ap, Pgk1, Txlnb, Pkdcc, Mcee, G0s2, Cox8b, C20h6orf136, Mdh2, Mdh1, Cpt2, Baat, C1qbp, Timm10, Inhbe, Ndufaf8, Copz2, Itgb1bp2, Dmac1, Mrpl32, Idh3g,
Ngdn, Fabp4, Tacr1, RGD1565889, Acadm, Gclm, Dnaaf9, Tmem126a, Acsl1, Jun, Rcan2, Klf6, Tomm22, Cmbl, Vegfa, Atp5mc3, Rrad, Hikeshi, Plbd1, Lrpprc, Zfp36, Ccng1, Rpl32, Arhgap21, Mtx2,
Tmem38a, Eln, Cox17, Pdk4, Mtch2, Fblim1, Mrpl41, Slc35f5, Cidea, Bola3, Acta2, Timm21, Nme2, Grpel1, Gfm1, Atp5f1c, Mrps18b, Rps17, Cryab, Ppargc1a, Aqp7, Penk, Tob2, Ndufb5, Enc1,
Uqcc1, Rbpms2, Hspa8, Uqcrc2, Mrps9, Abra, Ndufa3, Mrps7, Txnip, Hspb6, Akr1b1, Nrep, Isca1, Eci3, RT1-Da, Dyrk2, Pdk1, Mrpl11, Cisd3, Slc25a3, Fmc1, Myh11, Pxdn, Ehd4, Tns1,
Fos, Acads, Hhatl, Naxe, Tmem82, Prph, Enpep, Micos10, Vdac2, Atp5po, Adamts1, Dusp3, Auh, Tmem256, Pnpla2, Bpnt1, Ndufa10l1, Inpp5a, Acadvl, Suclg1, Snrnp27, Sdhd, LOC120102456, Popdc2, Acadl,
Ccn2, Cav1, LOC100910973, Hadh, Lias, Mrpl45, Fuom, Apln, Hacd1, Capg, Ankrd10, Timm23, Immt, Tnni3, Stard7, Hspe1, Acot13, Man1c1, Bmal1, Fahd2a, Marchf6, Uqcc2, Crat, Araf, Tfrc,
Trak1, Luc7l2, Tnks2, Mrps14, Fads3, Alas2, Bckdhb, Rnpep, Ldhb, Actn2, Fam111a, Mrpl18, Atp5mf, Bola1, Atf3, Glod5, Mmp15, Ndufaf3, Decr1, Cd74, Tspan12, Churc1, Uqcrh, Tle5, Ephx2,
Mrpl28, Prdx1, Cdc5l, Hccs, Tmcc2, Mef2a, Dlat, Pnrc1, Dnajc15, Ppa1, Fars2, Dsp, Tcf4, Rangrf, Myl3, Ptcd3, Depp1, LOC364802, Atp5pb, Egr1, Dnpep, Stmn1, Fhl2, Tpm1, Coq5,
Fh, Unc119, Mrpl16, Isyna1, Idh3a, Cs, Alas1, Urod, Sub1, Afg3l2, Acp6

Set: Cyclosporin A-350 mg/kg in Corn Oil-Rat-Heart-5d
